HOXC4 (DataSet_03_128)
Homo sapiens, KnockTF

Method: differential expression after knockdown or knockout of a transcription factor or cofactor; direction is not given

Most changed genes, in the source's order (500):
CNN2, HOXC4, SYT11, SLC2A3, CEMIP, CDK6, MED28, FABP3, RGS4, HSPB3, TMEFF2, CCN3, SLC36A1, AGO2, SIPA1L2, CDC20, ADPGK, RCAN2, SCARA3, MAPRE1, KMT5A, LITAF, CEP55, CTSO, VAT1L,
WDR54, MAMLD1, TMED10, CCL2, IQCK, PRC1, EXOSC3, TMEM106B, IDS, ANGPTL2, TMEM26, REEP2, SGCB, TNFSF4, SEMA3B, TOMM20, TCFL5, CA12, SERTAD2, PDE7B, SAP30, NEK1, RBBP7, OSR1, PTTG3P,
SCIN, PLA2G3, GPSM2, UBE4B, KIT, CDC25B, CPA4, NCAPG, TOP2A, P2RX6, SLC25A13, TMEM158, CXCL12, MAPK6, KRT7, APCDD1, GRP, GINS2, GADD45B, DSTYK, TIMP4, TK1, STK32B, MRPL51, MPZL1,
RGS2, PBK, TCEAL7, PLPP3, TUBB3, IGFBP5, NUSAP1, CDKN3, WSB2, B4GALT3, CRIP2, MLLT11, WEE1, RNF112, APPL2, SUB1, GMNN, TMEM47, CCNB2, UBE2C, GPR162, PTX3, PDGFD, TSLIG3A, PPP1R13L,
CTXN1, MTPN, CHORDC1, INTS9, S1PR3, WNK4, DLGAP5, PANX2, TUBB2A, LRP8, TUBA4A, CCDC74B, ISCA2, PRPSAP2, ANLN, ACVR1, TNFRSF19, CCNG1, CKAP4, KIF20A, CDCA3, RARRES2, ENO2, HEG1, CKAP2L,
CEND1, AKR1C3, COLEC12, TRIL, ACTR3, NTAQ1, PDGFRA, PPT1, ATP6V0E2, MMP1, MT2A, PTTG1, HSPA2, MTHFD2, SATB2, NME7, LRRC49, MID1IP1, CDH18, IDI1, HAPLN1, SPP1, POSTN, GALNT16, RBM22,
TTK, EPSTI1, BUB1, SAP30L, HOXB2, CPT1C, PHTF1, LBR, ELOVL4, TMEM119, KIFAP3, PRRT1, TRPC1, MAPRE2, MT1A, INTS8, CLTC, H2AC6, KRAS, ARMCX2, PRRT3, BZW2, NUCB2, TMEM87A, FLJ43681,
MAMDC2, TWIST2, CCNA2, P3H2, ADGRG1, GTPBP2, IFI44, NDUFAB1, C2CD2, CDCA5, FAIM2, TRIP12, GJA1, MRPL15, PLPPR4, SRF, SDC4, PPP1R14B, DLD, FRG1, BMPER, LPXN, MAN2A1, PKIA, MTMR6,
ANKRD35, BPNT2, SACK1D, CBX6, CLDN11, PSMA3, CENPF, ANKRD27, FAM180A, TUBB7P, IRF9, KRTAP1-5, CHFR, ELOVL5, SLC38A6, ARPC1B, ARHGEF2, FHL1, DIO2, EMX2, SPC24, FARS2, DDX39A, SEC24D, DCP1A,
ALCAM, PRR11, ALG5, IFIT2, NUDT5, DEK, BFAR, CDK4, ARNT2, SLC7A7, ENTPD4, SEMA3C, SPRYD4, AURKB, LRRFIP1, ADCY9, COA4, BCYRN1, CDH10, RBX1, KIFC1, PATL1, KIF11, MBP, LOC728643,
CNPY2, TPX2, FKBP3, SSBP1, PBX3, CMPK1, HMOX1, CRLS1, HNRNPA0, CITED2, B3GNT1, APCDD1L, CBR3, UHRF1, PHLDA1, IGFBP4, CHN1, SBDS, SLC25A24, POLD4, HSPA1A, ASPM, MFAP4, GOLGB1, ATXN1,
CORO1C, GPR68, ZCCHC24, HAT1, GPR37, PCNA, GLOD4, RAB36, SFRP1, ZEB2, ARAP3, MTMR4, PCOLCE2, NTN4, MRPL40, CISD2, MTDH, DTNA, MRPL28, PDGFRL, HSPB7, SLC25A46, FADS3, CKS2, IER3IP1,
CDC5L, BLVRA, KIF20B, PLAU, BSCL2, CCDC124, RUSC1, ERF, PHC1, CHCHD4, LMAN2L, UQCRC2, PRR7, PTMA, GPAT3, LMLN, SLC1A3, COL16A1, VCF1, CALM1, SEC61A2, NOC3L, EIF1B, ITGA1, ADAMTS5,
KCNJ2, BIRC5, NEU1, PSMC3, TUSC3, PLEKHB2, TRIP13, MN1, TRIT1, GFOD1, CAPN5, ARL6IP5, TBPL1, UNC119B, AKAP12, RSU1, CFAP36, DDIT4, NKIRAS1, MID1, IMMT, SAR1A, AMY1B, MIPEP, MEG3,
RASSF7, CNTNAP1, SERP2, SLC35A5, GALNT15, MOXD1, CCP110, ALDH3A2, AKR1C4, ZBTB20, KHDRBS3, MSMO1, FAM89A, PSMC5, TKT, HSDL2, HECW2, TAF7, NYNRIN, EIF2B3, MKLN1, LSS, PSMD14, ANKRD34A, SLC41A3,
SESN2, TBC1D9, PIK3R1, PTGES, TXNDC9, SAV1, NDRG4, DSTN, HACD2, WFDC21P, SEC11C, SLC22A17, PHYH, PHF23, LDB2, ANKS1A, DENND2A, EID2B, CHCHD3, POLA1, WWC3, ADGRG6, CDC50A, RAB3B, MRPL19,
ME2, TRIM2, LDHB, THBS2, HIVEP2, SPHK1, CTSC, HDAC2, CENPA, HJURP, NQO2, FSD1, JAM3, AKR1C2, DHTKD1, NUPR1, SP1, SNRPA1, TBCE, SV2A, TTYH3, MYLK, AURKA, FHOD1, SACM1L,
PIP4K2C, JPT1, NDUFB10, SFTPC, PAK4, SPOCD1, KDM5B, GJD3, IQGAP1, TOR3A, SLFN11, MAP3K12, PEAR1, UBE2L6, SCG5, PSMG1, BEX1, LIPA, CTSL, HS1BP3, EEPD1, MEPCE, TARS1, CASP1, CCNB1,
KLF4, PLK4, COX19, GDI2, ACBD3, PLPP1, BRSK1, LRCH2, GOLM1, SLC6A9, ALKBH7, MX2, ZSWIM4, IL11RA, METTL6, VTI1B, XYLT2, TACC1, DENND10, PITPNM1, HMGN4, OIP5, TTC21A, CYB5B, ENDOD1,
MRPL48, ECI2, BOC, CCNF, PMEPA1, PTGIS, SOX9, WASF3, LOC648740, TACC3, KCNG1, CDC7, UBE2Q2, LOC653113, CRELD2, AGTR1, AVL9, NDUFA7, CYFIP2, GALNT5, CIRSR, E2F1, THBS1, NT5DC2, TM2D3
